Gene list: FASTKD2
Species: Homo sapiens
Database: Harmonizome dataset LINCS L1000 CMAP CRISPR Knockout Consensus Signatures
Description: FAST kinase domains 2. This gene encodes a protein that is localized in the mitochondrial inner compartment and that may play a role in mitochondrial apoptosis. Nonsense mutations have been reported to result in cytochrome c oxidase deficiency. [provided by RefSeq, Oct 2008] (NCBI Entrez Gene Database, 22868)
Link: https://ncbi.nlm.nih.gov/gene/22868
Set type: gene perturbation
Association: gene-gene associations by differential expression of gene A following perturbation of gene B
Measurement: gene expression by L1000 assay

Increased expression (249):
S100A8 KRT14 S100A9 CSTA OXA1L MNAT1 ALDH1A1 KANK1 SERPINB2 KRT16 S100A12 HSPA1A FABP4 VTCN1 KRT5 SLC38A1 ACSL1 NNMT SCGB2A2 KRT6A STC2 S100A11 GABRP SCGB1D2 LTF
BBOX1 CCN2 MPO THBS2 EGR1 ARID4A RAI14 ELANE FADS3 CYP4B1 LTBP2 SRGN KRT6B SLC5A6 IFITM2 CEL SMYD2 PCNA INHBA PCCB TRIM22 RFTN1 SPRR1B VEGFC KRT15
OXTR APOD CHI3L1 PRG2 RPL10 CYTL1 CHAC1 PRTN3 HSPA6 SYNE3 ALB SMAD3 TRIB3 LRRC17 TMEM131L SIX1 PAX5 NSDHL CRYAB RAB29 AZU1 IFITM3 YTHDF1 UCHL1 KRT7
ATP6V0E2 ANXA3 UPK1B CYB5A TRIM29 PERP GALNT14 KRT23 ASNS ZMYM2 IGLL1 MYO6 SNRPB KRT17 EFEMP1 RRAGD TAF10 CXCL8 GATA3 PILRB APMAP TPD52L2 HEBP2 BCL2A1 TXNDC9
LMCD1 CLIC3 HMOX1 PPP1R15A AQP9 SOX10 S100A2 CD79B ABLIM1 PCMTD2 ZMAT3 TPSAB1 MT1X COMMD3 ELF5 AKR1C3 ALCAM PKP4 DUSP2 FGFR1 ENG TCN1 NEU1 SERPINB3 BDH2
PREB CFI EYA2 ADH5 PCBP4 KLK5 JUP PLIN1 ANXA1 RAD51C SMAD7 HSPA4L CYB5R2 MFGE8 FOXC1 MGAM RHOBTB1 DAD1 CRABP2 NOX4 GSTP1 TNF LY6D SPRR2B MYB
UCKL1 GOLGA8A ALDH3A1 FXYD5 GPD1L GSAP CFB HP MB SOX17 DCN NIT2 TRH POU4F1 EIF3F ACAA1 PXDN NAGK CIAO3 CYB5R1 EOLA2 WDR41 GBA1LP TRIM16 KCNJ16
LINC00623 SPRR1A RETSAT UBE2L6 MECOM ITGBL1 IGFBP2 ITSN2 FGB MRPS12 ROPN1B SPPL2B EGFL7 YPEL5 MS4A3 RBKS DNAJB1 H2BC12 SETD5 VPREB3 G0S2 CCDC92 GPI RGS13 IRF7
CERS2 DHRS7 RNH1 TMEM132A EEF1D STK38 IDI1 PSMB8 DRAM1 POLDIP2 CST7 DDIT3 FAM50A GYPC DRC9 KRT81 ZDHHC13 CSF3R RGS19 CMAHP TNFRSF12A ALDH7A1 SFRP4 MCOLN1 CLU
PKP1 INPP1 STK32B DSP EREG MAP2K2 SH3BP4 GATA6 AKAP12 ATP7B UGT2B28 MFAP5 EOLA1 IGHMBP2 MUC5AC MSRA AZGP1 XPNPEP1 KCNJ15 SQLE SEC13 PARP2 CRCT1 MMP11

Decreased expression (250):
CPE, FCGBP, SELENOP, PEG3, CHKB, TSPAN8, DLK1, RPS4Y1, CPVL, RTN2, OLFM1, BEX1, CHGB, MEN1, ENPP2, ASS1, SLC26A3, PCP4, NPTX2, FOXF1, A2M, PCSK1, CAMK2N1, PRUNE2, SRC,
DMD, CLCA1, NDN, MAOA, CHN2, AGR2, FRZB, COL15A1, HNMT, CHST2, WFDC1, SDC2, RGS5, RAP2A, PLA2G2A, PRKCB, SCG5, SNAP25, APLP2, MMD, PRDX2, DMBT1, CA2, NELL2, SPINK2,
GUCY1A1, MYBPC1, RTN1, ARL6IP1, CDH1, PLOD2, TNNT1, GSTM3, CXCL3, CADM1, ZG16, INSM1, LSM5, IGF2BP3, CGA, SCNN1A, TMEM158, NID1, LEFTY1, MMP12, NANOG, SCD, GPC3, ABCC3, TSPAN6,
IGSF6, TMT1A, MARCKS, DHRS11, ETFB, COL6A3, REEP1, ADGRG2, CDCA4, TFPI2, IGFBP5, SMC1A, PBX3, DPYSL3, CEACAM5, SEZ6L2, FGFR3, SERINC5, COLEC12, TFF1, TOX3, SUCLG2, ST13, QKI, TMEM176B,
MEP1A, DPYD, NKX3-1, CCNB1, TNC, RAB25, GPA33, CHST1, SOWAHC, NLRP2, ACAT2, HEPH, CGRRF1, TOMM20, PNMA1, PJA2, FZD5, COL6A2, FGL2, SULT1A1, CPM, EDNRA, EIF5A, CX3CR1, CORO1C,
NDFIP1, NEFH, ANKS1B, SPEN, NLGN4X, ADAMDEC1, SNAI2, PRKACB, ADORA2B, FXYD6, GJA1, SPARCL1, RAMP1, BMP2, ASPH, PRKDC, TCEAL2, GSTT1, CXADR, SEPTIN10, TMEM176A, VDAC1, FAXDC2, MGLL, AMD1,
GALNT12, PARM1, THY1, PGAM1, MS4A12, FST, ADAM28, PDE9A, FABP1, CALD1, TMEM38B, KLF10, ABCC4, ARFGAP3, PITX1, PRKAR2B, TXNIP, GCG, DHFR, GUCY1B1, TCF7, ARHGAP6, LARS1, CCL19, DLD,
MATN2, HMMR, ACOX2, CXCL13, TNS3, TFDP1, AIF1, CPS1, TFPI, FNBP1, CA11, KRT20, CASP1, LITAF, SI, SULT1A2, CD1E, TDP2, APOBEC3G, EPB41L3, CREBL2, ANGPT1, AOC1, TSC22D1, RPS6KA5,
PSD3, CNTNAP2, ARNT2, HSD11B2, CNPY3, CLEC7A, LGALS3BP, SUZ12, CDK1, ATP6V1A, TMC5, RNASE6, AXL, PLPP1, CD3D, CHGA, RBM47, ITM2C, ALDH1A2, BRCA1, IPO5, LCP1, COL1A2, ATP8B1, COL6A1,
ATP2A2, PTP4A2, TADA2A, FOXN3, NUSAP1, LIN28A, TAOK3, SLC1A3, ENPP1, GNAQ, NQO2, MYO1D, PID1, GNA14, MXI1, SPOCK2, FEZ2, DNAJC12, BCL11B, NFE2L3, SST, BIRC3, PAPSS2, IRS2, DYNLT3
